Set: LJP006 HME1 3H-GSK-2126458-3.33
Species: Homo sapiens
Database: Enrichr library LINCS L1000 Chem Pert
Set type: genes differentially expressed after treatment with a drug or compound
Resource: https://clue.io/

Up-regulated or higher (129):
ABCA1, ABCG1, ABHD4, ADA, AKR1B10, AKR1C3, ANXA1, ARHGEF2, ARID5B, ATF3, ATF4, BTG1, C5AR1, CCL18, CCL20, CCNB1IP1, CCNG2, CD55, CDC42BPA, CDKN1A, CDKN1B, CDKN1C, CEP57, CLEC2B, COL3A1,
CPVL, CXCL2, CYP1B1, DAPK1, DCN, DDIT3, DHRS3, DNAJB2, DPP4, DPYD, EFNA1, EPAS1, ERBB4, FAM13A, FGFR2, GABARAPL1, GDF15, H1-2, H2AZ2, HBP1, HECA, HERPUD1, HES1, HMOX1, HOXC6,
HSPA6, IER3, IFRD1, IL15, IRS2, KDM3A, KHDC4, KLF2, KLF9, KLHL21, KLHL24, KYNU, LETMD1, LMO3, LOC100499177, LUM, MAN1A1, MAP3K8, MAP7, MET, N4BP2L1, NBPF10, NEK7, NFIL3, NFKBIA,
NRIP1, NUPR1, PAPSS2, PCNA, PDGFRA, PDLIM5, PIK3C3, PLSCR1, PMAIP1, PNRC1, POSTN, PPP1R15A, PTPN13, RAB31, RALA, RGS2, RIOK3, RNASE4, RNMT, SAT1, SEMA3C, SLC17A7, SLC35E2B, SLC38A2, SLC7A7,
SMAD2, SNX2, SOD2, SOX4, ST6GALNAC5, STX1A, SULT1C2, TAF1D, TCIM, TFPI, TGIF1, TNFAIP3, TNFAIP6, TNFSF10, TOM1L1, TOX3, TREM1, TSC22D1, TSC22D3, VCAN, VNN1, VSIG4, VTCN1, WASHC4, WIPI1,
WSB1, ZNF277, ZNF292, ZNF451

Down-regulated or lower (64):
ACTN1, ADO, AGT, ATOX1, ATP2A2, CCN1, CCND1, CCND2, CCNE2, CDC25A, CDCA4, CDK12, CDK6, COL18A1, CRABP1, CRCT1, CST3, CTSZ, CYP2A6, DUSP14, F3, FGFBP1, FOSL1, GCA, HHEX,
KRT23, KRT4, KRT5, LAPTM4B, LEF1, LMNB1, LOC283683, LSM5, MAP1B, MAP2K3, MARCKSL1, MAT2A, MXRA7, NDUFAF4, NETO2, NOP16, PCP4, PHLDA1, PI3, POLR3K, PPIF, PTPRN2, RBP1, RPIA, RRS1,
S100A11, SACS, SERPINB2, SNAP25, SPINK5, SPRR2B, SPRR3, TACSTD2, TF, TFAM, THBS1, TSLIG3A, TXNDC9, WT1
